Role Tlr9 Gc Response GSE126849 1
Mus musculus, Enrichr library RNAseq Automatic GEO Signatures Mouse

Study: GSE126849
Set type: genes differentially expressed between conditions of a GEO RNA-seq study

Up-regulated or higher (250):
A4galt Abca3 Abcc1 Abhd2 Abl1 Acp6 Actb Adat1 Ago2 Ahcyl AI846148 Alg3 Amotl1 Ankrd52 Anxa11 Arf3 Arhgap27 Arid1a Atg16l1 Atp2a2 Atp6ap1 Atxn2 Bace1 BC037034 Bcl6
Btn1a1 Cald1 Cand2 Cbfa2t2 Ccr7 Cd247 Cdkn2b Chtf8 Clasp1 Clcn6 Cnot3 Cnppd1 Cog7 Col26a1 Cramp1 Crat Crocc Crybg2 Csrp1 Ctc1 Cxxc5 Cyfip2 Dand5 Dcdc2c Ddias
Dmac2 Dnmt3b Dock9 Dot1l Dst E130308A19Rik Egr1 Eif4a-ps4 Epn1 Etl4 Evc Eya1 Fam234b Farsa Fasn Fastk Fat1 Fermt3 Foxk1 Foxred2 Gcn1 Gm10039 Gm10233 Gm12696 Gm13135
Gm13351 Gm15429 Gm15720 Gm15725 Gm16305 Gm18180 Gm18422 Gm1972 Gm20431 Gm28539 Gm28661 Gm37240 Gm6136 Gm7367 Gm8428 Gm8752 Gm9821 Gna13 Gorab Gpr180 Grhl1 Grk6 H2-DMb2 H2-Q5 H6pd
Hdac6 Helz2 Hemk2 Hip1 Hivep1 Hmga1 Hook2 Hyou1 Ifngr2 Ighg1 Ikzf1 Il18r1 Il2rb Inf2 Ipo4 Itfg2 Itpkb Kat7 Kcnq2 Kctd17 Kif18b Kif21b Klf11 Kxd1 Laptm5
Lef1 Leng8 Lmln Lmo7 Lrch4 Lrrc61 Macroh2a3 Mafb Map3k12 Mapk7 Mapk8ip3 Me3 Med12 Mfsd6 Mical3 Mov10 Mrap2 Mtmr12 Myo7a Naa40 Nab2 Nav2 Ncapd2 Ndst1 Nemp1
Nfya Nkx2-9 Nol6 Nploc4 Nudt7 Nup210 Oas3 Oasl1 Papln Pcdhgb8 Pcsk7 Per1 Phc2 Pigo Pigt Pim1 Pip4k2b Pip5k1c Plec Ppm1h Prkch Prmt2ip Prpf4 Psg25 Pstk
Ptger1 Qtrt2 R3hdm2 Rab34 Rad51c Rasal3 Rassf2 Rbm38 Rbms2 Rcc1 Repin1 Rimkla Rnf213 Rpl23a-ps3 Rpp40 Rps27a-ps2 Rps6kb2 Runx2 Sec14l1 Sema7a Setdb1 Sh3bgrl2 Shisa5 Sipa1l3 Slc12a3
Slc30a4 Slc39a13 Slc6a6 Slc9a8 Smg7 Srcap Srrm2 Stambp-ps1 Stk35 Stoml3 Stra6l Strn4 Syngr2 Syvn1 Tbc1d4 Tbrg4 Tcf7 Tet3 Tlcd5 Tle1 Tmbim1 Tmem184b Tmem245 Tmem259 Traf4
Trp53i11 Tstd2 Ttll4 Tuba1a Uba7 Ubr4 Uhrf1 Usp19 Usp30 Usp4 Usp53 Usp54 Utrn Vps25 Vsig10l Wdr81 Xaf1 Xpo6 Zfp180 Zfp365 Zfp36l1 Zfp438 Zfp865 Zfp951 Znrf3

Down-regulated or lower (250):
Abracl, Acp5, Actr3, Aldh2, Anapc13, Asf1a, Asnsd1, Atp5f1c, Atp5f1e, Atp5mc3, Atp5me, Atp5mg, Atp5mj, Atp5mk, Atp5pd, Atp5pf, Atp7b, Bank1, Bcl2, Brk1, Btg1, Camkmt, Cbx3, Cd52, Cd72,
Chchd1, Chchd10, Chchd2, Ciao2b, Cimip2a, Cks1b, Cops9, Cox5a, Cox5b, Cox6b1, Cox6c, Cox7a2, Cox7a2l, Cox7b, Crip1, Cxcr3, Cyb5a, Cyba, Dbi, Ddit4, Dynlt1b, Edf1, Eef1b2, Eef1g, Eif1,
Eif1b, Elof1, Entpd1, Fau, Fcmr, Fgl2, Fth1, G530012D18Rik, Gbp2b, Gimap7, Gm10163, Gm10401, Gm13873, Gm15427, Gm15500, Gm4204, Gm43106, Gm4332, Gm5148, Gm5586, Gm8186, Gm9794, Gng5, Gpx1, H2-Aa,
H2az2, H3f3a, Hbb-bt, Hint1, Ifit3, Ift20, Ighg2c, Ighv1-36, Ighv1-64, Ighv1-81, Igkc, Igkv1-117, Igkv16-104, Igkv4-56, Igkv4-57-1, Igkv9-129, Iglc1, Iglv1, Il10ra, Itga4, Kdg4, Lmo2, Lsm4, Ly6a, Ly86,
Lyrm4, Micos10, Mrpl18, Mrpl41, Mrps14, mt-Co2, mt-Co3, Mtfp1, Myd88, Myo1h, Myom1, Mzb1, Ndufa1, Ndufa11, Ndufa13, Ndufa3, Ndufs6, Nedd8, Nop10, Nsmce1, Pagr1a, Pard6a, Pdcd4, Pfdn5, Phpt1,
Plac8, Polr1d, Polr2g, Potefam3c, Ppdpf, Prdx1, Prdx5, Psma2, Psma3, Psmb1, Psmb10, Psmb8, Psme2, Ptma, Ptprcap, Rabac1, Rag1, Ran, Rbm44, Rbx1, Rpl10-ps3, Rpl11, Rpl13, Rpl13a, Rpl14,
Rpl15, Rpl15-ps3, Rpl17, Rpl18, Rpl18a, Rpl19, Rpl21, Rpl22, Rpl23, Rpl23a, Rpl27a, Rpl28, Rpl29, Rpl30, Rpl31, Rpl31-ps8, Rpl32, Rpl34, Rpl35a, Rpl35rt, Rpl36, Rpl36al, Rpl36a, Rpl37, Rpl37a, Rpl37rt,
Rpl38, Rpl39, Rpl41, Rpl5, Rpl7a, Rpl8, Rpl9, Rplp0, Rplp1, Rplp2, Rps10, Rps11, Rps12-ps3, Rps12l1, Rps13, Rps14, Rps15, Rps15a, Rps16, Rps17, Rps18, Rps19, Rps20, Rps21, Rps23,
Rps23-ps1, Rps25, Rps26, Rps27, Rps27a, Rps27rt, Rps28, Rps29, Rps3, Rps3a1, Rps4x, Rps5, Rps6, Rps7, Cd36, Sdc4, Sec61b, Sem1, Serf2, Sgip1, Slc25a3, Slpi, Snrpb2, Snrpg, Sod1,
Sp6, Speer1h, STRA13, Sub1, Sumo1, Tacstd2, Tbca, Tektip1, Tma7, Tmem14c, Tmsb10b, Tmsb4x, Tomm5, Tpt1, Trappc1, Trhr2, Txn1, Uba52rt, Uqcrh, Uqcrq, Use1, Vasp, Vpreb3, Xlr3b
